Set: SLC37A4
Species: Homo sapiens
Database: Harmonizome dataset LINCS L1000 CMAP CRISPR Knockout Consensus Signatures
Description: solute carrier family 37 (glucose-6-phosphate transporter), member 4. This gene regulates glucose-6-phosphate transport from the cytoplasm to the lumen of the endoplasmic reticulum, in order to maintain glucose homeostasis. It also plays a role in ATP-mediated calcium sequestration in the lumen of the endoplasmic reticulum. Mutations in this gene have been associated with various forms of glycogen storage disease. Alternative splicing in this gene results in multiple transcript variants.[provided by RefSeq, Aug 2009] (NCBI Entrez Gene Database, 2542)
Link: https://ncbi.nlm.nih.gov/gene/2542
Set type: gene perturbation
Association: gene-gene associations by differential expression of gene A following perturbation of gene B
Measurement: gene expression by L1000 assay

Increased expression (250):
IKBKE, LGALS13, LYZ, SNAP25, IGFBP5, C7, BEX1, KDM5D, PAK1, POLE2, RPS4Y1, NTS, CPVL, SSBP2, CLCA1, FHL1, ACAT2, CEACAM5, EIF1AY, TSPAN7, TMT1A, SKIC8, SELL, NRN1, BCL11A,
MDFIC, TMSB15A, CCL19, LMNB1, FABP7, CDH3, SERPINA1, CD200, SORL1, OLFM4, CXCL12, LGALS2, TMEM38B, SFRP1, LPAR6, MAOA, PTPRN2, NCAM1, NPM3, SLC37A4, SLC4A4, RPA3, TMEM255A, RUFY3, SRC,
HOPX, CD48, GPRASP1, PLN, HMGB2, NES, PCYOX1L, AKR1B10, IARS2, IL2RG, DUOX2, ATP10B, SV2A, ADAM19, CTSC, ADAMDEC1, FGL2, NHERF1, DMD, NUDT11, CCR5, FBXO3, LTF, MGP, SELENOW,
ALDH1A1, CD3D, SUB1, FRY, ORM1, C1orf115, NUSAP1, MPO, ADAM22, FXYD6, GALNT12, AMD1, FGF13, NELL2, CPE, ASCL1, ASF1B, PLEKHF2, FABP1, PDSS1, GPA33, ARHGAP15, NQO2, GSTT1, FGFR3,
MMP9, GSAP, THYN1, OIP5, JAM3, PTTG1, NME4, NPTX2, NR2F1, PRDX2, CST3, LTA4H, PCSK1, PLA2G2D, UGT2B28, RASGRP1, CD27, EPAS1, FBXO5, SVIL, PLAAT4, SPARC, ITGA4, FOXF1, SNCA,
GSTO1, LCP2, IQGAP2, SNX10, IMPA2, HNRNPL, IL27RA, MYH11, CD2, ASB13, SFTPB, OLFM1, SELENOP, BRCA1, ZNF274, DCLK1, HHEX, SUCLG2, GINS2, GPM6A, RFC3, CASP10, PARM1, PDIA3, ATP8A1,
FCN1, GPC3, DPYSL3, RCBTB2, TBL1XR1, FAM3C, NEIL3, MMP12, DCXR, CSGALNACT1, ZDHHC13, CTSW, DHFR, PRMT2, H2AX, THAP12, INSIG1, RCN2, ZDHHC6, TFF3, MPHOSPH9, ESD, GINS3, HBB, ELOVL2,
LST1, UGP2, SCAMP1, PDZK1IP1, SHCBP1, ADH1C, ZNF107, CCNI, SPART, PRIM1, CEP15, PDZK1, CCNA2, CCNE2, PPP1R17, BCL2L14, PLPBP, PAH, CCND2, SELENBP1, ACE2, GNA14, NETO2, AHCYL2, CD3E,
MSN, CEACAM7, NR1I2, KIF20A, SPTSSA, NT5DC2, FZD7, TRA2A, DNMT3B, GYPC, PDE8B, CCL5, CNOT8, MAD2L1, SLC2A4RG, TNC, HEY1, CEP55, PTCH1, TRMT5, NRGN, EAPP, H1-10, MAT2B, DBF4,
FANCI, NPTX1, ITIH2, HLA-DPA1, SELENOT, NEK2, SRSF1, ALDH2, GNG4, SORD, NAP1L3, GGH, FRZB, TARDBP, GSTA1, SALL2, GIMAP5, LTB, CADPS2, FLOT2, AUH, COLEC11, SLC46A3, SEC23A, UBE2N

Decreased expression (250):
COG7, INHBB, KRT14, HSPA2, CHAC1, KRT7, SPON2, GJA1, KRT23, IFI27, KRT17, NNMT, SLPI, TRIM29, AREG, TUFT1, AMIGO2, TWIST1, SIK1, PSMD4, CTSK, RGCC, STC2, RNASE1, HMOX1,
CXCL8, CST6, IRS2, ASS1, CLEC3B, COMP, CDR2L, CEBPB, PLAAT3, AMOTL2, NPAS2, PERP, ABCG1, G0S2, LAMC2, TMPRSS4, TBC1D8, GAS6, GADD45A, SERPINB2, NXN, AHNAK2, PRAME, S100A2, TAX1BP3,
RGS16, RND3, ECM1, CLGN, BAMBI, FABP4, CST1, APOD, MITF, IER5, PIP, RRAGC, TPPP3, MMP10, DAAM2, DEFB1, TXLNA, TAP1, PLK2, KLK6, COL5A1, LAMB3, MAP7, PEG10, MMP19,
KLF5, NPC1, FOSL2, PFKFB3, KRT5, MCOLN1, ITGB4, SCGB2A1, ZNF395, KLK7, UPK1B, STEAP1, ZNF331, HSPA1A, PPL, MMP1, BIK, ANGPTL2, PITX3, RELB, CLEC2B, TACSTD2, NPIPB3, DNAJA1, BASP1,
BHLHE41, CCL2, STX4, H2BC12, IFI6, SLC7A5, GPRC5A, GRAMD2B, KDM3A, TNNT1, OXTR, CTSD, NT5E, TES, FAM107A, LMNA, ALDH7A1, TFPI2, MYRF, THBS3, LARP6, RHOD, FN1, CFB, GULP1,
MYC, RIN2, SERPINH1, CD14, TULP3, EPS8L2, EPYC, H2BC5, LAMA5, MAFF, COL7A1, CSRP1, KRT8, NFKBIA, PLPP2, KLK10, PSCA, KIF13B, PFDN2, RRAGA, IGFBP6, TNFAIP2, MEIS1, THBD, TPBG,
BCL2L1, DDIT3, TNFRSF10B, SIX1, SLC12A2, HSPA6, INHBA, EGFL6, UAP1, RRBP1, PLEKHA5, RYBP, NVL, FGFR1, KLF11, DKK1, REL, CLTB, SERPINI1, MYO6, CFD, KLK11, RAB9A, SCGB2A2, H2AC6,
INPP4B, DCN, TNFAIP6, SCUBE2, MNT, NEU1, COPA, ENAH, LPAR1, TRPS1, LIMK2, ADIRF, MBD1, UBR4, MMP3, CNIH4, ASXL2, ACADVL, ISG15, PBX3, MX1, MVP, IRF7, FJX1, DNAJB2,
MT1X, SOD2, MNAT1, CDKN1A, GRB7, NKX2-2, SNHG32, ZSWIM8, LAMB1, SERPINF1, COL11A1, MUC16, FBLN2, TSKU, PMP22, CD40, ADAR, VEGFA, LOXL2, CYP4B1, DDRGK1, CERS2, SEMA3B, CXCL2, BRD4,
ANXA3, CCDC92, COL9A2, DUSP7, GPM6B, SGK1, KLHL24, TSPAN15, MLF1, RUNX1, SELE, PLTP, POLR2D, MBL2, SFN, ELOVL1, DHRS2, VTCN1, CXCL3, MOK, FADS3, KAZN, MXRA5, OFD1, NR4A2
